Organism: Homo sapiens
Source: Harmonizome dataset NIBR DRUG-seq U2OS MoA Box Gene Expression Profiles
Set type: drug perturbation
Association: gene-drug perturbation associations by differential expression of gene following drug perturbation
Measurement: gene expression by RNA-seq

Increased expression (67):
- TMEM258 (transmembrane protein 258)
- FAU (FAU ubiquitin like and ribosomal protein S30 fusion)
- RPL35 (ribosomal protein L35)
- RPL30 (ribosomal protein L30)
- RPL36 (ribosomal protein L36)
- ATP5MF (ATP synthase membrane subunit f)
- RPS16 (ribosomal protein S16)
- RPLP2 (ribosomal protein lateral stalk subunit P2)
- UXT (ubiquitously expressed prefoldin like chaperone)
- PFDN5 (prefoldin subunit 5)
- RPS18 (ribosomal protein S18)
- NDUFA2 (NADH:ubiquinone oxidoreductase subunit A2)
- UQCR11 (ubiquinol-cytochrome c reductase, complex III subunit XI)
- DDTL (D-dopachrome tautomerase like)
- UQCRQ (ubiquinol-cytochrome c reductase complex III subunit VII)
- RPS19 (ribosomal protein S19)
- RPL5 (ribosomal protein L5)
- RPL28 (ribosomal protein L28)
- NDUFS6 (NADH:ubiquinone oxidoreductase subunit S6)
- NDUFS5 (NADH:ubiquinone oxidoreductase subunit S5)
- RPS17 (ribosomal protein S17)
- RPS10 (ribosomal protein S10)
- RPL12 (ribosomal protein L12)
- RPS8 (ribosomal protein S8)
- TIMM10 (translocase of inner mitochondrial membrane 10)
- POLR2L (RNA polymerase II, I and III subunit L)
- NME1 (NME/NM23 nucleoside diphosphate kinase 1)
- BOLA2B (bolA family member 2B)
- RPL10A (ribosomal protein L10a)
- NDUFB2 (NADH:ubiquinone oxidoreductase subunit B2)
- UQCRH (ubiquinol-cytochrome c reductase hinge protein)
- RPS12 (ribosomal protein S12)
- RPS7 (ribosomal protein S7)
- RPS11 (ribosomal protein S11)
- CHCHD1 (coiled-coil-helix-coiled-coil-helix domain containing 1)
- UBA52 (ubiquitin A-52 residue ribosomal protein fusion product 1)
- LAMTOR4 (late endosomal/lysosomal adaptor, MAPK and MTOR activator 4)
- NDUFB11 (NADH:ubiquinone oxidoreductase subunit B11)
- MRPL52 (mitochondrial ribosomal protein L52)
- NDUFA11 (NADH:ubiquinone oxidoreductase subunit A11)
- RPL19 (ribosomal protein L19)
- SSR4 (signal sequence receptor subunit 4)
- ELOB (elongin B)
- RPL13A (ribosomal protein L13a)
- RNF181 (ring finger protein 181)
- ATP5PF (ATP synthase peripheral stalk subunit F6)
- TP53RK (TP53 regulating kinase)
- CHCHD2 (coiled-coil-helix-coiled-coil-helix domain containing 2)
- NDUFB6 (NADH:ubiquinone oxidoreductase subunit B6)
- COX5B (cytochrome c oxidase subunit 5B)
- ZNF90 (zinc finger protein 90)
- RPS14 (ribosomal protein S14)
- MRPL51 (mitochondrial ribosomal protein L51)
- TSTD1 (thiosulfate sulfurtransferase like domain containing 1)
- COX7A2 (cytochrome c oxidase subunit 7A2)
- TMEM219 (transmembrane protein 219)
- SOD1 (superoxide dismutase 1)
- COX14 (cytochrome c oxidase assembly factor COX14)
- NBEAL1 (neurobeachin like 1)
- SNRPD2 (small nuclear ribonucleoprotein D2 polypeptide)
- TOMM5 (translocase of outer mitochondrial membrane 5)
- RPS5 (ribosomal protein S5)
- LGALS1 (galectin 1)
- OCIAD2 (OCIA domain containing 2)
- TIMM8B (translocase of inner mitochondrial membrane 8 homolog B)
- CENPX (centromere protein X)
- PTTG1 (PTTG1 regulator of sister chromatid separation, securin)

Decreased expression (13):
HLA-B SF3A1 UBE2L5 CLU KRT33B UBA1 ANXA11 BUD13 VCP HAUS7 HNRNPA2B1 CCT3 COL1A1

Set: BD-65-VV48_0.01uM
Dose=0.01uM, Mesalamine, PPAR Gamma Inhibitor;Non-Steroidal Antiinflammatory Drugs targeting PPARG (Novartis, 4075)
Link: https://pubchem.ncbi.nlm.nih.gov/compound/4075
